Organism: Homo sapiens
Source: Enrichr library Disease Perturbations from GEO
Set type: genes differentially expressed in disease samples or models against controls
Resource: http://www.ncbi.nlm.nih.gov/geo/

Up-regulated or higher (258):
ADAM9 AHCY AMMECR1 ANOS1 ANXA3 ASPM ASRGL1 ASS1 BACE2 BGN BIK BMAL2 BNIP3 BUB1B C2 CA9 CAD CASP1 CCDC59 CCL18 CCL20 CCL4 CCNB1 CCND1 CCT6A
CD93 CDC20 CDC25B CDC42EP1 CDC6 CDC7 CDH11 CDH3 CDKN1B CDKN3 CEMIP CENPU CEP55 CHI3L1 CKAP2 CKS2 CLEC5A COL11A1 COL1A1 COL1A2 COL4A1 COL5A2 COMP CRYZ CST1
CTNNB1 CTSB CXCL1 CXCL10 CXCL11 CXCL2 CXCL3 CXCL5 CXCL8 CXCL9 DBF4 DMBT1 DNAJC10 DRAM1 DTL DUOX2 DUSP14 ECT2 EIF2S3 EIF4EBP1 EIF5A ENC1 EPPK1 ETS2 F2R
FANCG FANCL FAP FCER1G FCGR1BP FCGR2A FCGR3A FCGR3B FOXM1 FUT8 GBP1 GINS1 GINS2 GNLY GOLGA8B GOLT1B GRINA GSTT1 GTF2IRD1 GZMB HAUS7 HDAC2 HILPDA HLA-DRB3 HMGB3
HMMR HNRNPL HOXB6 HOXC6 HPRT1 HSPA1B ICAM1 IFI16 IFI6 IFITM1 IFITM2 IFITM3 IGHG2 INHBA INTS13 IRF1 ISG15 JAG2 KIF11 KIF15 KIF20A KIF4A KPNA2 L1TD1 LACTB2
LAMP3 LAP3 LAPTM4B LCN2 LGR5 LMNB2 LOC642846 LRP4 LY6E LZTS3 MAD2L1 MAGEA3 MAGEA6 MAGED1 MCM6 MCM7 MIF MLEC MMP1 MMP10 MMP12 MMP3 MMP7 MMP9 MORC4
MRGBP MTERF3 MTHFD2 MXRA5 MYC MYO1B NCAPG2 NFE2L3 NID2 NME1 NMU NOS2 NPTX2 NT5DC2 NUTF2 OAS3 P4HA1 PA2G4 PBK PCLAF PDZD8 PDZK1IP1 PHLDA1 PI3 PKM
PLAU PLS3 PMAIP1 PODXL POLE2 POLR1D POSTN PPIB PRC1 PRDX4 PSMB9 PSMG1 PTPN4 PTTG1 PUS7 RAB15 RACGAP1 RBM28 RCN1 REG1A REG1B REG3A RFC3 RGCC RGS16
RHBDF2 RPP40 RRM2 RTEL1 S100A11 S100A2 SERPINB5 SERPINE1 SETP4 SHMT2 SLC12A2 SLC5A6 SLC6A14 SLC7A5 SLCO1B3 SLCO4A1 SNRPE SNX10 SOD2 SORD SOX9 SP140L SPINK4 SPP1 SRPRB
SRSF6 SSR3 STAT1 STEAP1 STIL STT3A SULF1 TAP1 TDO2 TGFBI TGIF1 THBS2 TIMP1 TLCD3A TMEM158 TMEM45A TMEM97 TNFAIP3 TOP2A TPX2 TRIP13 TROAP UAP1L1 UBD UBE2L6
UBE2S UTP20 VCAN WDR43 WNT5A XPOT ZDHHC13 ZWINT

Down-regulated or lower (342):
MAOB, MS4A12, STBD1, DNASE1L3, KCNMB1, CKB, CHGB, PDZK1, SLC36A1, SRPX, APOA1, MIR22HG, P2RY14, CWH43, VIP, RCAN1, MPC1, PCK1, HBB, ABCB1, CAV1, UGT2B17, EPB41L3, ABCA8, OAT,
APPL2, TACC2, CMAS, PTGS1, ECHDC2, HIGD1A, TNNC1, FOXF1, PALLD, MEP1B, TNFRSF21, DUSP1, NTRK1, ISG20, CFD, CA1, MAN2A1, FLNA, RETSAT, HSD11B2, GDPD3, MMP28, MGST3, IRAG2, ADH1C,
SYNC, FLNC, SULT1A1, HSPB8, UGT1A10, BCL2L2, APOBEC3A, HPGD, HNF4G, AKR1B10, GUCA2B, CNN1, ELAVL3, TFF2, MAD1L1, HSPB7, KRT16, PDE9A, SPRR1A, JAM3, C1orf115, ACTG2, ZBTB16, PRDX6, SORBS1,
PADI2, GUCA2A, ACADM, PHYH, ENDOD1, AOC3, FGL2, PFN2, CD79A, CHP2, ADIRF, SMTN, SPIB, VILL, PDK4, UAP1, ARL14, PLA2G2A, PTP4A1, CERK, SI, UGT1A8, PLAC8, BTNL8, SATB1,
SULT1A4, PLPP1, PSD, LIMS2, CCL15-CCL14, AQP8, PXDC1, CDA, TNXA, FUCA1, CA2, HMGCS2, CES2, SLC26A3, CXCL12, KRT17, CR2, TAGLN, INSL5, ALPI, SCNN1A, ATP1A2, SGCA, LGALS4, TPM1,
PMP22, CA4, ATP1A1, ENTPD5, PLAT, AHNAK2, PPARG, SLC1A1, OGN, CASQ2, GABARAPL1, MYLK, MFAP4, TRIOBP, MAOA, UGT1A4, SORBS2, IQGAP2, SLC26A2, RHOF, MAB21L2, ID1, DSTN, GBA3, GLRX,
FOS, HHLA2, CA7, SPON1, TRIM31, PTGS2, CLDN8, MEP1A, GP1BB, PTPRH, JCHAIN, MUC4, KRT24, SCNN1B, GPD1L, CLU, SELENOP, IGFBP6, CKMT1A, CRISPLD2, GCNT3, APOC3, GLYR1, IL1R2, ADH1B,
MYH11, SPRR3, PPARGC1A, PPP1R14D, ABCG2, ADAMTS1, CAB39, SMPDL3A, PCP4, DENND1B, KLF4, APOB, LMO3, AHCYL2, CES1, TMEM176B, SYNM, GRAMD2B, ADAMDEC1, TCEAL2, FABP4, PGCKA1, BTG2, UGT2A3, SKAP2,
TST, SULT1B1, DES, REEP1, ID3, DDT, MYL9, CNPY4, ADGRD2, HSD17B2, CLCA1, NAALADL1, ALDH1A1, OGDH, TCIM, CRYAB, LPAR1, CITED2, ZCCHC24, CST3, TENT5A, CEACAM7, MAP1B, SPRR1B, BEST2,
ADTRP, DCN, CLEC3B, CLCA4, MGLL, CFH, TPM2, CDHR5, FABP6, C7, PLA2G4A, AOC1, MUC13, CXCL14, CHGA, PLPP3, ANO10, SELENBP1, GPA33, IMPA2, HSPA1A, SULT1A2, FCGBP, GCG, CCL19,
PAPSS2, DEFB1, MGAM, POPDC2, UGDH, LGALS2, CTSZ, MGP, SFRP1, COX7A1, AKAP12, DPT, TGFBR3, GABARAPL3, ZG16, GEM, PYY, FXYD1, HSPA2, SLC20A1, PXMP2, CCL21, ITIH5, WFDC1, TFF1,
SERPINB3, HSPB6, CSRP1, TACR2, DHRS11, MT1M, PRKAR2B, HBA1, RGS2, PACSIN2, SGK1, KMT5B, ATP5PF, TCF21, MALL, INPP5A, PRUNE2, BCHE, DUSP5, MYO1A, CTSE, ERBIN, ITPKB, ETFDH, FOSB,
LOC100508591, MYO1D, FMO5, GHR, FXYD6, THBS4, BAG2, MATN2, FGFBP1, CAMK2N1, TNS1, DPP4, FHL1, SERPINB4, SOWAHC, CCDC69, FABP1, APOA4, LMOD1, UQCRC2, UGP2, ANPEP, CEACAM1, MEIS1, PLP1,
KANK2, GALNT12, PRKCB, NIBAN1, PCSK1N, SST, CHRDL1, PLN, SPARCL1, STMN2, TSPAN1, FYCO1, SVIL, SLC4A4, ACAA1, SMPX, CDHR2

Gene set: colorectal adenocarcinoma DOID-0050861 human GSE24514 sample 595
Study: GSE24514
